Silenced gene: PGLS
Species: Homo sapiens
Database: CM4AI KOLF21J CRISPRi Gene Perturbation Atlas, Harmonizome

Up-regulated genes (219):
ABHD1, ACSM4, ACTL8, ADAD2, ADAT3, ADGRA1, AGAP2, AGAP4, AGTR1, ANGPTL4, ANP32B, AQP4, ARMH2, ATOH1, ATOH7, ATP6V1B1, AUP1, BAAT, BIRC3, BRD3OS, BSX, C10orf67, C11orf87, C3orf49, CACNA1S,
CARD16, CARD6, CCDC134, CCDC27, CCNYL1, CCT3, CD28, CD5L, CEP55, CES4A, CFHR3, CHIT1, CIDEA, CIMIP2B, CLCN1, CLCNKB, CNTF, CRABP1, CRYBB3, CST1, CTNND2, CYP27B1, CYRIB, CYS1, DCN,
DLX3, DNAAF6, DNAI2, DRC1, DROSHA, DSPP, ECM1, ELSPBP1, ERLN, ETHE1, ETV3L, EXOSC10, FBXO40, FCRL2, FIBIN, FOXG1, FOXI2, FRK, FSCN2, FURIN, GABRA1, GABRD, GALR3, GASK1B, GDNF,
GDPD3, GDPD5, GHRH, GJD2, GLOD5, GLRA3, GMPS, GPBAR1, GPR35, GRAP2, GRIK4, H2BC3, HEATR9, HES7, HLA-DMB, HSPB7, HTRA4, IFNK, IL5RA, IMP4, IRF7, ISL1, KCNA5, KLF1, KRTAP12-1,
KTI12, LAMB4, LIG1, LMOD2, LRCOL1, LSM11, LTV1, LY6E, LY6K, LY96, MAGEB1, MAGEB17, MCHR1, MEIG1, MINAR2, MITF, MLC1, MPO, MRLN, MST1, MUC13, MUC16, MYBPHL, MYF6, MYH6,
MYOCOS, MYPN, NGRN, NOX3, NPR3, NR5A1, NTHL1, NTRK2, NWD1, ODF1, OR6B1, OR6F1, OR7C1, OSBPL8, OTUD7B, OVCH1, PAWR, PAX7, PCDH8, PDE1A, PHF20, PIERCE1, PLEKHM2, PLGLB2, PLPP2,
PNOC, PNPLA1, PPP2R1A, PRB4, PRR22, RAD17, RBMXL2, REPS2, RGSL1, RHCG, RIIAD1, RRAD, RRN3, SCGB1A1, SEM1, SERINC4, SERPINA11, SHISA6, SIX6, SLC22A7, SLC25A41, SLC36A3, SLC4A1AP, SLITRK6, SMTN,
SNTN, SOAT2, SPAG4, SPATA25, SPATA31G1, SPEGNB, SPINK7, SPSB2, SQOR, SRGN, ST6GALNAC1, SULT1A2, SYNGAP1, SYNGR2, TAFA3, TAS2R31, TBPL2, TBX1, TEX38, TFEC, TGM2, TKTL2, TLX2, TMEM179, TMEM238L,
TNFRSF17, TOP3B, TP53BP1, TREML1, TRIM17, TRPM1, TTBK1, TTC23, TXNIP, UCN, UGT2B7, UMOD, VCF1, WFDC1, ZBTB6, ZNF132, ZNF205, ZNF705A, ZNF839
